Organism: Mus musculus
Source: Enrichr library RNAseq Automatic GEO Signatures Mouse
Set type: genes differentially expressed between conditions of a GEO RNA-seq study

Up-regulated or higher (250):
Greb1, Cela1, Hdc, Aldh1a1, Gabarapl1, H3f3b, GM10720, Bok, Dpep1, Tbxa2r, Tnni3, Copz2, Col13a1, Gm2a, Fads1, Lin7b, Herc6, Aebp1, Lmna, Sct, GM10718, Vps37b, Chsy1, Cabp1, Plekhh3,
Drc8, Ankib1, Gprc5b, Msi2, Akap7, Plin1, Slc45a3, Arhgap26, Zfp931, Mab21l3, Arhgdig, Mid1ip1, Pcyt2, Sbsn, Serpina3a, Comtd1, Tpt1, Cphx1, Ctsl, Ass1, Slc6a21, Stk3, Cd82, Ccdc122, Gm9443,
Aox1, Rec8, Ecrg4, Me1, Cxcl12, C77370, Nceh1, Eid1, Tmem52, Irf8, Spock2, Abhd3, Emp1, Slc18b1, Slc16a2, 6430548M08Rik, Prdm5, Slc27a3, Islr, RP23-402O17.1, Tubb3, Ebp, Cd63, Dusp16, Arhgef4,
Arl1, Gramd1b, Prcd, Gk, Tmsb15l, Miso1, Stk39, Tuba1a, Arhgap15, Itm2c, Fbxw4, Tnfrsf12a, Slc7a8, Srpx2, Smoc2, Arpin, Hspa1b, Insl3, Slc22a17, Arf5, Plch2, Clec12b, Dtx4, Ddah2, Fdps,
Hao2, Naprt, Tpm2, Btla, Ncor2, Ifit2, Tradd, Ackr4, Hspa1a, Pnma8a, Neurog3, Dusp15, Kazald1, Cited1, Mtfp1, Naglu, Plxdc2, Tmsb15b2, Gpr153, Pik3ip1, GM10721, Rhcg, Nectin1, Ephx1, H1f0,
Smpdl3b, Trh, Amfr, Gm28330, Tgfa, Flvcr2, Armcx6, Serhl, Egflam, Gm14226, Serpina3g, Rnf169, Tyro3, Rnh1, Pcdhb19, Scrn2, Sugct, Rims4, Esr2, Sh3bgrl, Gnmt, Sdc1, Plxdc1, Smpx, Galnt18,
Gm21663, Fdxr, Dhrs13, Palmd, Tppp3, Inha, Htra3, Zfp300, Cyp51, Cst9, Phf21a, Tmem59, Glipr2, Gm12896, Gm4724, Pmvk, Kcnk3, Eras, Fuca2, Prkar2b, Dek, Pde8b, Cryge, Sgce, Crhr1,
C1ra, Xkr5, Lemd1, Ankmy1, Cald1, Cyp11a1, Ush1g, Rgcc, Azin2, Chrnd, Etd, Mybpc3, Hnmt, Gm18588, Cntln, Gm33815, Htra1, Cpe, Olfml3, Ndn, Ppp1r14a, Cmpk2, Uckl1, BC021891, GM10801,
Gm14410, Pdlim4, Rnase10, Gm14308, Gas6, Krt6a, Nbl1, Hspb1, H2bc21, Borcs6, Gm12895, Defb19, Fam114a1, Tnfaip6, Gpc1, Sstr3, Dpysl2, CAAA01147332.1, 1110032F04Rik, Sergef, GM10800, Tbc1d9, GM21738, GM17535, Kdelr2,
Cnmd, Lrrc75b, Mettl9, B3gnt9, Ptp4a2, Prap1, Fer1l4, Tstd3, Gsg1l, Pnmt, Tspan15, Pcdhb16, Rab33a, Ntrk1, Dsg1a, Vwa1, Strip2, Tm7sf2, Aldh1b1, LHFP, GM10719, GM11168, Cmklr2, Acsbg1, Pdgfa

Down-regulated or lower (250):
Hat1, Tarbp1, Chchd2l2, Xlr4c, Dusp14, Gcnt2, Rimklb, Ccdc88c, Ube4b, Stag3, Bub1, Cdh19, Igsf3, Gm28036, Thop1, Tcl1, Mdn1, Snai3, Ifitm1, Emg1, Pdcd5-ps, Bcas2, Cep43, Phc1, Nup58,
Hsp90aa1, Frmd8, Pum3, Dazl, Lars1, Lyar, Blnk, Rps4l, Bltp2, Psmd2, Gars1, Gemin4, Bnc1, Map7d2, Lcor, Xlr4b, Fkbp6, Cdkn2aip, Cc2d1b, Iqcb1, Nol8, Chtf8, Cct8, Dhx37, Pik3cd,
Wdr12, Urb2, Snx27, Baz2a, Rffl, Cfap119, Ctps1, Rhox5, Ccdc158, Hip1r, Pim1, Foxr1, Rhox2a, Gtf3c3, Zcwpw1, Mlph, Arrb2, Ankrd26, Gemin5, Rbm44, Phtf2, Sf3b3, Mreg, Cpsf4l, Fbl,
Nkain1, Get3, Sugp2, Sptbn2, Fiz1, Tfap2c, Esco2, Tdh, Pld6, Zswim4, Dis3, Wwp2, Bop1, Tomm34, Rbm38, Coprs, Alms1, Nup88, Iars1, Kdm3a, Ccdc92, Lsm2, Cct7, Sall3, Tmtc4,
Rrp15, Cecr2, Mettl8, Wdr36, Pih1d2, Cpsf3, Trim37, Ddx10, Ints10, Spice1, Sgta, 2610024D14Rik, Ruvbl1, Tsr1, Plaa, Med17, Rpl6, Ddx18, Wdr75, Grhl3, Imp4, Thnsl1, Lhx1, Mrpl15, Efr3b,
Slx4, Rimbp2, Ankrd45, Dnttip2, Polr1b, GM21860, Suv39h2, Urb1, Rhebl1, Ddx4, Gtpbp4, Fam53c, Esrp1, Sall1, Clp1, Impdh2, Arid3b, Gnl3, Dnd1, Tdrkh, Mdm4, Noc2l, Mep1b, Pole, Arvcf,
Med24, Bahd1, Rictor, Wdr64, Syce1, Xrcc5, Tex10, Tigar, Aatf, Krt42, Spata2, Xab2, Larp4b, Rpl28-ps1, Cdca5, Bms1, Zfp42, Kat7, Cops6, Get1, Cpeb1, Kcnh3, Lrpprc, Trmt6, Ube2t,
Gm21748, Pdcd11, Taf1, Kbtbd8, Mknk2, Gpi1, Cct2, Krtcap3, Wif1, Nup43, Ppm1j, Pik3cb, Zyg11a, Mybbp1a, Aaas, Mrps18b, Cct3, Als2, Utp4, Trmt1, Max, Stk36, Prmt7, Stab2, Prr15l,
Rps16-ps2, Nup62cl, Triml2, Cenpf, Cdk17, Lin28b, Ddx24, Cct5, Shmt1, Ppbp, Zswim1, Srfbp1, Prpf3, Rcbtb1, Lrrc34, Ogdhl, Tubgcp4, Ppp1r3d, Nvl, Zfp345, Utp20, Ppp2r1b, Med23, Krt73, Evpl,
Padi3, Aasdh, Hook1, Cacybp, Nat10, Clcn1, Cenpt, Bhmt2, Utf1, Plekhf2, Gm9531, Nup133, Efcab10, Tbx4, Snapc1, Prpsap1, Polr3a, Uchl1, Nr5a2, Dnaja1, Mtmr7, Gm16042, Ppid, Snrnp200, Ly6g6e

Gene list: Glis3 Mutant Fetal Testis GSE72808 1
Study: GSE72808
